debrisoquine-5288
Homo sapiens, Harmonizome dataset CMAP Signatures of Differentially Expressed Genes for Small Molecules

Set type: small molecule perturbation
Association: gene-small molecule associations by differential expression of gene following small molecule perturbation
Measurement: gene expression by microarray

Increased expression (98):
MICAL3, MTA1, OGFR, QPRT, TTLL3, RBCK1, NOD1, SKI, KYAT1, MTRF1L, EHD1, EML3, CLASP1, RPGR, ASPH, BCKDHB, TRAPPC14, HCFC1, NRGN, GTPBP3, HERC4, PBXIP1, METTL25B, KHSRP, PODXL,
FBXL15, GALNS, SIRT6, SRRM2, RBM8A, TMF1, MAP3K4, CDC42BPB, POLR2A, RAB5C, BAZ2A, LAMA5, RBM5, F3, ZC3H7B, DHRS3, NAA60, IL5RA, TTC9, SLC35A2, MTOR, VPS26C, SYNJ2, PBX2, PC,
STK25, BCL7A, HDLBP, SIN3B, ATG9A, LINC03124, PDCD6, GRK5, IPO9, WWP2, SOX4, BABAM2, BCL9, SPEN, CIC, PLCB3, APP, BICD1, POLR1G, TESK1, JAG2, PEX26, MAZ, ITPK1, STXBP6,
OSBPL2, TBC1D1, FRMD4A, WNK1, SKA1, IL1R1, ICAM1, CCDC6, NCKAP1, WDR62, FZD7, TAF1, FKBP10, PPP3R1, RNF19B, CRABP1, SEC23IP, LARP6, OGG1, NPM3, HNMT, SLC25A23, H2BC4

Decreased expression (98):
- TDRD1 (tudor domain containing 1)
- SSBP3 (single stranded DNA binding protein 3)
- MFSD11 (major facilitator superfamily domain containing 11)
- RNF126P1 (ring finger protein 126 pseudogene 1)
- FBXW12 (F-box and WD repeat domain containing 12)
- WHR1 (winged helix repair factor 1)
- XRCC2 (X-ray repair cross complementing 2)
- LRCH1 (leucine rich repeats and calponin homology domain containing 1)
- UBQLN4 (ubiquilin 4)
- ZNF611 (zinc finger protein 611)
- EDC3 (enhancer of mRNA decapping 3)
- ZSCAN5A (zinc finger and SCAN domain containing 5A)
- CRADD (CARD and death domain containing adaptor protein)
- TUBA3C (tubulin alpha 3c)
- GLB1L2 (galactosidase beta 1 like 2)
- ATG16L1 (autophagy related 16 like 1)
- EIF2S3 (eukaryotic translation initiation factor 2 subunit gamma)
- B4GALT2 (beta-1,4-galactosyltransferase 2)
- ZNF652 (zinc finger protein 652)
- FMO4 (flavin containing dimethylaniline monoxygenase 4)
- OSGEPL1 (O-sialoglycoprotein endopeptidase like 1)
- MITF (melanocyte inducing transcription factor)
- SEMA4D (semaphorin 4D)
- ATP8B1 (ATPase phospholipid transporting 8B1)
- ACADSB (acyl-CoA dehydrogenase short/branched chain)
- TIMM50 (translocase of inner mitochondrial membrane 50)
- NDUFAF7 (NADH:ubiquinone oxidoreductase complex assembly factor 7)
- RIPK1 (receptor interacting serine/threonine kinase 1)
- ANKZF1 (ankyrin repeat and zinc finger peptidyl tRNA hydrolase 1)
- RNF146 (ring finger protein 146)
- PECR (peroxisomal trans-2-enoyl-CoA reductase)
- ISG15 (ISG15 ubiquitin like modifier)
- HELLS (helicase, lymphoid specific)
- PPP1R3C (protein phosphatase 1 regulatory subunit 3C)
- ALKBH4 (alkB homolog 4, lysine demethylase)
- STAG3L1 (STAG3 cohesin complex component like 1 (pseudogene))
- CEP97 (centrosomal protein 97)
- CDKL3 (cyclin dependent kinase like 3)
- TRMT2B (tRNA methyltransferase 2B)
- RSRC1 (arginine and serine rich coiled-coil 1)
- GUSBP3 (GUSB pseudogene 3)
- METTL8 (methyltransferase 8, tRNA N3-cytidine)
- FBXO46 (F-box protein 46)
- SLC35C1 (solute carrier family 35 member C1)
- GTF2H3 (general transcription factor IIH subunit 3)
- ZNF205 (zinc finger protein 205)
- PPIP5K1 (diphosphoinositol pentakisphosphate kinase 1)
- ANKFY1 (ankyrin repeat and FYVE domain containing 1)
- SUSD4 (sushi domain containing 4)
- TMEM230 (transmembrane protein 230)
- ZNF721 (zinc finger protein 721)
- IFI6 (interferon alpha inducible protein 6)
- HP1BP3 (heterochromatin protein 1 binding protein 3)
- ECHDC3 (enoyl-CoA hydratase domain containing 3)
- KLHL27 (kelch like family member 27)
- BCL11B (BCL11 transcription factor B)
- USP5 (ubiquitin specific peptidase 5)
- H1-4 (H1.4 linker histone, cluster member)
- CYP1A1 (cytochrome P450 family 1 subfamily A member 1)
- MBTPS2 (membrane bound transcription factor peptidase, site 2)
- FKBP14 (FKBP prolyl isomerase 14)
- GUCY1B2 (guanylate cyclase 1 soluble subunit beta 2 (pseudogene))
- MECR (mitochondrial trans-2-enoyl-CoA reductase)
- ZNF160 (zinc finger protein 160)
- PRICKLE3 (prickle planar cell polarity protein 3)
- PLD3 (phospholipase D family member 3)
- CNKSR1 (connector enhancer of kinase suppressor of Ras 1)
- PRKAG1 (protein kinase AMP-activated non-catalytic subunit gamma 1)
- FAM86C1P (family with sequence similarity 86 member C1, pseudogene)
- ERCC4 (ERCC excision repair 4, endonuclease catalytic subunit)
- GINS4 (GINS complex subunit 4)
- SSR3 (signal sequence receptor subunit 3)
- CTNNBIP1 (catenin beta interacting protein 1)
- PAFAH1B2 (platelet activating factor acetylhydrolase 1b catalytic subunit 2)
- SDF2L1 (stromal cell derived factor 2 like 1)
- ASB9 (ankyrin repeat and SOCS box containing 9)
- CAPG (capping actin protein, gelsolin like)
- SNX15 (sorting nexin 15)
- SLC25A40 (solute carrier family 25 member 40)
- ZNF665 (zinc finger protein 665)
- HIRA (histone cell cycle regulator)
- ZNF430 (zinc finger protein 430)
- CCZ1B (CCZ1B vacuolar protein trafficking and biogenesis associated)
- XYLT2 (xylosyltransferase 2)
- THOP1 (thimet oligopeptidase 1)
- VPS33A (VPS33A core subunit of CORVET and HOPS complexes)
- HMGB3P1 (high mobility group box 3 pseudogene 1)
- SCD5 (stearoyl-CoA desaturase 5)
- SLC46A3 (solute carrier family 46 member 3)
- SUZ12P1 (SUZ12 pseudogene 1)
- PLEKHM2 (pleckstrin homology and RUN domain containing M2)
- ADAM15 (ADAM metallopeptidase domain 15)
- RIBC2 (RIB43A domain with coiled-coils 2)
- ACP2 (acid phosphatase 2, lysosomal)
- IDI2-AS1 (IDI2 antisense RNA 1)
- ALPK1 (alpha kinase 1)
- TRNAU1AP (tRNA selenocysteine 1 associated protein 1)
- LRCH3 (leucine rich repeats and calponin homology domain containing 3)
